Organism: Homo sapiens
Source: Harmonizome dataset Tahoe Therapeutics Tahoe 100M Perturbation Atlas
Set type: drug perturbation
Association: gene-drug perturbation associations by differential expression of gene following drug perturbation
Measurement: gene expression by RNA-seq

Increased expression (100):
PDE4D, CRIM1, KYNU, ARHGAP26, ZSWIM6, FNDC3B, PABPC1, ALCAM, GAPDH, HSP90AB1, VCL, HIVEP2, ARIH1, RPS2, NPM1, PDLIM5, ABTB2, ATP2B1, EXT1, VMP1, ASPH, IMMP2L, GLS2, TOP2A, PLOD2,
ECT2, FAM107B, HERC4, AKAP13, CXCL8, SRGAP1, STC1, RPL4, RND3, GBE1, EIF4G2, GPATCH2L, MKLN1, RFFL, HSP90AA1, ABL2, PPP1R15A, SPAG9, TFPI, MSN, PALM2AKAP2, HSPD1, SAMD4A, MCTP1, EEF1A1,
NR3C1, AADAC, MBNL1, INTS6, KTN1, SLC38A2, TM4SF1, GPRC5A, PKM, PICALM, CD44, IPO7, SEMA3C, BNIP3L, TXNRD1, TRIO, USP34, PHLDA1, HUWE1, SOD2, ASCC3, SMURF2, ELL2, TPM3, MYO10,
RPL23, FOSB, HNRNPA2B1, LRPPRC, MED13, UBASH3B, DNAJC5, USP47, BIRC3, NRIP1, DSCAM, SET, SMYD3, RASA2, MYO1B, RNF145, CORO1C, NAP1L1, SLC4A7, HNRNPC, DCBLD2, YWHAZ, FNIP1, EEF1G, NFKB1

Decreased expression (100):
- TMSB10 (thymosin beta 10)
- NDRG1 (N-myc downstream regulated 1)
- IGFBP3 (insulin like growth factor binding protein 3)
- TPT1 (tumor protein, translationally-controlled 1)
- CA12 (carbonic anhydrase 12)
- IGFBP4 (insulin like growth factor binding protein 4)
- ACTG1 (actin gamma 1)
- AKAP12 (A-kinase anchoring protein 12)
- HSPA5 (heat shock protein family A (Hsp70) member 5)
- S100A6 (S100 calcium binding protein A6)
- VIM (vimentin)
- ANXA4 (annexin A4)
- RRBP1 (ribosome binding protein 1)
- RIN2 (Ras and Rab interactor 2)
- ZMYND8 (zinc finger MYND-type containing 8)
- PTMA (prothymosin alpha)
- SEMA4B (semaphorin 4B)
- PAPPA (pappalysin 1)
- MT1X (metallothionein 1X)
- RPLP1 (ribosomal protein lateral stalk subunit P1)
- AHNAK2 (AHNAK nucleoprotein 2)
- RNF213 (ring finger protein 213)
- HSP90B1 (heat shock protein 90 beta family member 1)
- ABCC3 (ATP binding cassette subfamily C member 3)
- SCD (stearoyl-CoA desaturase)
- BTG1 (BTG anti-proliferation factor 1)
- EFNA5 (ephrin A5)
- OSMR (oncostatin M receptor)
- PARP14 (poly(ADP-ribose) polymerase family member 14)
- GRB10 (growth factor receptor bound protein 10)
- HLA-B (major histocompatibility complex, class I, B)
- TNS3 (tensin 3)
- LAMB3 (laminin subunit beta 3)
- SERPINE1 (serpin family E member 1)
- FLNB (filamin B)
- FTH1 (ferritin heavy chain 1)
- ADM (adrenomedullin)
- KDM3A (lysine demethylase 3A)
- AKR1C2 (aldo-keto reductase family 1 member C2)
- ABTB3 (ankyrin repeat and BTB domain containing 3)
- BASP1 (brain abundant membrane attached signal protein 1)
- LOXL2 (lysyl oxidase like 2)
- RAI14 (retinoic acid induced 14)
- RPS24 (ribosomal protein S24)
- CAVIN1 (caveolae associated protein 1)
- CP (ceruloplasmin)
- ZFHX3 (zinc finger homeobox 3)
- ATP1B1 (ATPase Na+/K+ transporting subunit beta 1)
- PYGL (glycogen phosphorylase L)
- RPS19 (ribosomal protein S19)
- WSB1 (WD repeat and SOCS box containing 1)
- AOPEP (aminopeptidase O (putative))
- EHBP1 (EH domain binding protein 1)
- RPL38 (ribosomal protein L38)
- IER3 (immediate early response 3)
- DAPK1 (death associated protein kinase 1)
- HLA-E (major histocompatibility complex, class I, E)
- KRT81 (keratin 81)
- MYL12A (myosin light chain 12A)
- GFPT1 (glutamine--fructose-6-phosphate transaminase 1)
- SLC38A1 (solute carrier family 38 member 1)
- ZFP36L1 (ZFP36 like 1 zinc finger CCCH-type)
- ALDH1A1 (aldehyde dehydrogenase 1 family member A1)
- CYP24A1 (cytochrome P450 family 24 subfamily A member 1)
- FTL (ferritin light chain)
- TMSB4X (thymosin beta 4 X-linked)
- GNAS (GNAS complex locus)
- ERGIC1 (endoplasmic reticulum-golgi intermediate compartment 1)
- RPH3AL (rabphilin 3A like (without C2 domains))
- PLEC (plectin)
- CD99 (CD99 molecule (Xg blood group))
- PRAG1 (PEAK1 related, kinase-activating pseudokinase 1)
- SERPINB1 (serpin family B member 1)
- NPEPPS (aminopeptidase puromycin sensitive)
- GNPDA1 (glucosamine-6-phosphate deaminase 1)
- LTBP4 (latent transforming growth factor beta binding protein 4)
- RPL37 (ribosomal protein L37)
- GCC2 (GRIP and coiled-coil domain containing 2)
- PARP4 (poly(ADP-ribose) polymerase family member 4)
- ARL4C (ARF like GTPase 4C)
- FA2H (fatty acid 2-hydroxylase)
- RPS29 (ribosomal protein S29)
- DDX17 (DEAD-box helicase 17)
- PGK1 (phosphoglycerate kinase 1)
- KPNB1 (karyopherin subunit beta 1)
- DHRS3 (dehydrogenase/reductase 3)
- PTPRF (protein tyrosine phosphatase receptor type F)
- H1-0 (H1.0 linker histone)
- ELF3 (E74 like ETS transcription factor 3)
- NPAS2 (neuronal PAS domain protein 2)
- EIF1 (eukaryotic translation initiation factor 1)
- RPL36A (ribosomal protein L36a)
- STAT1 (signal transducer and activator of transcription 1)
- DENND4C (DENN domain containing 4C)
- CD55 (CD55 molecule (Cromer blood group))
- RPL35A (ribosomal protein L35a)
- RPL34 (ribosomal protein L34)
- ZCCHC2 (zinc finger CCHC-type containing 2)
- FLNA (filamin A)
- NCOA7 (nuclear receptor coactivator 7)

Gene list: MK-8353_A549
MK-8353 perturbation in A549 cell line (Tahoe Therapeutics)
